Genes Changed In Cerebellum Of Dox Treated FRDAkd Vs WT Mice At 12 Wk GSE98790
Homo sapiens, Enrichr library HDSigDB Human 2021

Study: GSE98790
Set type: gene signatures collected for Huntington's disease research
Resource: https://www.hdinhd.org/

Genes (159):
ACAA2, ACADSB, ADD1, ALDH1L1, ALDH6A1, APH1B, ASIC2, ASNS, ATP5F1A, ATP6V1A, BBLN, BMPR1A, C1GALT1C1, C4A, C4B, C4B_2, CABP2, CACNA1G, CAV1, CCL2, CCL8, CD70, CELF2, CHIA, CIB2,
CIRBP, CLCN3, CNKSR2, CPSF4L, CTNND2, CYB5R3, DAZAP2, DCAF7, DCN, DLD, DPP3, DST, DYNLT3, EDNRB, EIF4EBP1, EPM2AIP1, ETFA, ETNPPL, FAIM2, FAM234A, FBXL3, FGFBP3, FMOD, FXN, FXYD6,
FXYD6P3, GABARAPL2, GHITM, GNA12, GNAQ, GPR17, GPX3, GRB14, GSTM1, GSTM2, GSTM5, HADHB, HBA1, HBA2, HCFC1, HFE, HNRNPDL, HPCA, ICAM1, IDE, IDH2, IFI27, IFI27L1, IFI27L2, IGFBP6,
IL33, INSIG1, ITGB1BP1, KIAA1191, LAPTM5, LCN2, LGALS3, LGALS3BP, LPAR1, LPL, LTO1, LYPD1, LYPD6, LYZ, MARCKSL1, MATK, MGST1, MREG, NAP1L5, NDRG2, NOL4, OLFML1, PABPC1, PABPC3, PCSK2,
PFKL, PGM1, PGRMC1, POLR1F, PPT1, PREP, PTGES3, PTPRA, RAB10, RAB31, RAC3, RARB, RB1, RBM3, RDH5, REEP6, RGS16, RHOBTB2, RNF11, RNF5, S100B, SCNN1G, SELENOP, SETX, SH3BGRL,
SLC16A8, SLC23A2, SLC25A15, SLC38A5, SLC6A13, SLCO1C1, SLTM, SNCG, SNX4, SPARCL1, SPTSSA, STEAP1, STEAP1B, TAF11, TAF13, TCEAL1, TIMMDC1, TMEM169, TMEM176B, TNC, TREM2, TSPAN17, TYROBP, UBE2D3, USP39,
VAT1L, VCAM1, VPS29, YTHDF2, YWHAE, ZBTB18, ZCCHC3, ZFP36L1, ZIC3
